Organism: Homo sapiens
Source: KnockTF
Method: differential expression after knockdown or knockout of a transcription factor or cofactor; direction is not given

Most changed genes, in the source's order (500):
PAG1, LOC100240735, ATP6V1G2, ADAMTS1, STOX2, DPP6, RAX, ALDH7A1, SIDT1, PRTG, CADPS, TMEM176A, EPB41L4A, RNF112, NEK10, B3GALT5, PAX5, GRIK3, SMYD1, ABCA9, LAMA2, LINC03040, CALY, KRT78, EMX2OS,
KLRG2, USH2A, SYT8, APOA2, ARPP21, LILRB4, ARNT2, FHL1, MYO3A, PADI1, ZNF704, WDR87, WFIKKN2, CFTR, SLC28A3, MDFI, DPYSL5, PODN, NAALADL2, KRT222, EPN3, SPEF1, MTUS2, CNTN5, MUC17,
B3GAT1, CD300LG, CACNB4, TFPI2, LIN7A, BCHE, DNAH6, FAT3, ABCC13, TSSK2, PACRG, COX6B2, SHISAL2A, IL17C, WWC1, OR1D2, H4C12, SMAD1, CCL3L3, CCN6, ARSI, AUTS2, RASGRF1, ISM2, PHEX,
SHE, LRP3, EGFR, SLC25A27, PAWR, ARHGEF33, CHST5, EFCAB5, NECTIN4, MOG, KRT42P, RAET1K, ZC3H12D, SLC4A4, MRO, ALOX15, DPP10, ZHX2, WBP2NL, SRL, WNT7B, FAM111B, LOC100130950, TULP2, TBC1D3C,
ECT2L, MEGF11, SLC22A16, TUBA3E, LAMB4, SYDE1, WNT5A, MYO5C, FNDC7, SCHIP1, PCDH7, ROBO4, PYY2, AOX1, CHADL, DUSP6, LILRB1, SLCO5A1, EPS8, ISLR2, GNLY, DNAH9, IL13, OR1D5, ST3GAL6,
SLC9A7, IL12RB1, SAG, PAQR5, ELAVL4, NLGN1, PRELP, CYP4X1, CLEC7A, SLC5A9, AP1M2, BMP7, COBLL1, FRMD4B, POM121L9P, FBN3, TNFSF8, MUC5B, TFF3, TAGAP, INMT, IRGC, LRP2, DSP, UST,
SEMA5A, OPN1SW, FOLR2, NSG2, PTCRA, PLA2G4E, GRM7, LOC388942, SHD, PRPS1L1, EPS8L3, DTX1, ZMYND15, HTR7, NPAS3, ZMAT4, SCNN1B, CHST6, ZAR1, COL5A1, AMN, SPEF2, GEM, RAPGEF4, ATP4A,
GHR, HPGDS, KCNIP3, LHX1, ZFP28, TLL1, EFEMP1, MARK1, CRISPLD1, EPSTI1, PARVG, SLIT2, ME3, EPHB1, LRTM2, MLLT3, SOX11, PCLO, PCDHAC2, NCAM1, LTF, LRIG1, HEPACAM, KLK15, FAM20C,
MRGPRG, IPCEF1, ABCC12, UNC80, PTPRK, NLRP3, TDRD10, ALPI, ALOXE3, MIXL1, DLL1, ARHGEF4, SIPA1L2, GPC5, MRGPRX2, SIRPB2, GJA4, CNTN6, PRSS45P, KLHDC7B, ANKS1B, CCDC40, DCLK3, VCAN, BARX2,
CALCRL, CLIC5, C1orf21, NID1, KCNS1, SPDEF, MYO1B, TTLL9, DSG3, GPA33, LPP, ZAN, RSPH10B, LRATD1, BAALC, PARM1, DNAI2, CBY2, RIMKLA, CD163, APCDD1L, SMCR5, GDPD4, CD6, PDE6A,
ACOX2, RSPH10B2, PLA2G4A, BEST4, ANKRD31, MMP10, SLC13A5, B4GALT6, CGNL1, UACA, AZGP1, LDB2, IGDCC3, S1PR3, ESRRG, OR11A1, INSYN2B, HBB, FBLIM1, GPR142, MYO10, HKDC1, CPLX1, MLPH, AMOT,
DMP1, LRRC2, PEG10, C6orf141, SLC22A6, IGFBP3, COL4A6, OR2G2, TRPM1, FBXL22, GATA4, SLC6A13, THSD7A, BMAL2, CP, LMO3, MPPED2, EPB41L3, SLC8A3, RNF125, CDH26, CBLIF, NTRK3, PSD3, AIRE,
IGFN1, CDYL2, OR51E2, HSF5, HEPHL1, PNMA2, DBIL5P2, SAP25, HSD11B2, CCDC68, SULT1A4, NAALADL1, ATP6V1B1, LOC100289650, PSORS1C1, L3MBTL4, ADA2, SPDYA, ELSPBP1, IL6R, MDH1B, CHSY3, ATAD3C, LOC284344, PCBP3,
N4BP2L1, NLRP14, HEATR4, BCAR4, DRD4, CD244, NHERF4, IL20RA, CHI3L2, ITGB8, SLC1A1, LRAT, F13A1, PXDN, OLFM1, LPAR6, ZNF385D, UNC5D, FAM107A, NLRP10, COL25A1, LPA, ITPK1-AS1, SSH3, CCN5,
ENPP6, RORA, MAP1S, ABCG4, OR2T5, KLK14, TMEM108, GNAT2, CATSPERB, LPAR3, PIWIL3, OR9Q1, TCEAL7, FOXL1, ARHGEF37, TLE2, LRRK2, MTUS1, SHANK2, IL24, ZNF486, FGF8, ZNF503, ENOX1, NXNL2,
PCSK1, ETV7, MYL11, CDCA7L, ADAMTS12, TMEM184A, LY75, PRDM6, ADCY2, COL5A3, NECAB2, PPARGC1A, CDH6, WNT6, BCL11A, ARHGAP40, GRIA3, SYT6, RNF144B, ABCG5, MMRN1, PHLDB2, CLDN2, GLB1L3, CDH16,
AQP2, NPTX1, CD34, NHLH2, SLIT3, MYT1L, CDHR4, RUFY4, SLC35F1, SVIL, CLEC5A, PKD1L3, MIA, KRT17, PTPN13, TRIM9, KIF12, ZIC1, BICC1, ITGA11, LRRC34, PGBD3, MEX3D, PTK6, PLCH2,
TEDDM1, PITX2, ASB2, ITIH3, NRXN3, YAP1, OR10G3, OR10K2, CHRDL2, ITK, TASL, AANAT, HNF1A, TMEM63C, GARIN3, SOX7, ABCC6P1, APP, VSNL1, ZNF415, DYNC2H1, OCLM, LAMC2, ADAMTS17, HCST,
ADAD2, NTN1, SLC39A2, DNAH12, IRS2, GRAMD2A, TMEM151A, TEX56P, EIF3IP1, NTN3, SLC10A4, SACK1E, ATP1A2, LIAT1, VPREB3, EBI3, ARX, CRX, MATN4, ZNF835, TBX3, RORC, LGI2, C16orf89, GOLGA6A,
RHO, CACNB2, COL3A1, KCNMB2, FOXD4L5, UGT1A5, SLC15A3, WDR38, CABP1, UBL4B, SLC12A3, SLCO3A1, OR6Y1, GALR2, RIMBP2, CAPN11, TMEM132B, ADCY1, RGPD8, CSH2, SHISA9, ACTN3, TIMP2, FRZB, LOC153910

Perturbed factor: JUND (DataSet_02_16)
